LJP006 LNCAP 24H-sirolimus-10
Homo sapiens, Enrichr library LINCS L1000 Chem Pert

Set type: genes differentially expressed after treatment with a drug or compound
Resource: https://clue.io/

Up-regulated or higher (75):
- AIM2 (absent in melanoma 2)
- IDS (iduronate 2-sulfatase)
- AZU1 (azurocidin 1)
- PFDN4 (prefoldin subunit 4)
- CST1 (cystatin SN)
- CITED2 (Cbp/p300 interacting transactivator with ED-rich tail 2)
- AKR1B10 (aldo-keto reductase family 1 member B10)
- TMEM59 (transmembrane protein 59)
- PTPRE (protein tyrosine phosphatase receptor type E)
- ATP1B1 (ATPase Na+/K+ transporting subunit beta 1)
- NPEPL1 (aminopeptidase like 1)
- FGG (fibrinogen gamma chain)
- MAGED1 (MAGE family member D1)
- LGR4 (leucine rich repeat containing G protein-coupled receptor 4)
- RARRES2 (retinoic acid receptor responder 2)
- KRT8 (keratin 8)
- MAPKAPK2 (MAPK activated protein kinase 2)
- SULT1A1 (sulfotransferase family 1A member 1)
- PEG10 (paternally expressed 10)
- GOLGA8A (golgin A8 family member A)
- HCFC1R1 (host cell factor C1 regulator 1)
- NPTX2 (neuronal pentraxin 2)
- SPATA20 (spermatogenesis associated 20)
- BNIP3L (BCL2 interacting protein 3 like)
- STK26 (serine/threonine kinase 26)
- TM4SF1 (transmembrane 4 L six family member 1)
- ITGAV (integrin subunit alpha V)
- SELENOP (selenoprotein P)
- PBX1 (PBX homeobox 1)
- LDOC1 (LDOC1 regulator of NFKB signaling)
- DEGS1 (delta 4-desaturase, sphingolipid 1)
- SEMA3C (semaphorin 3C)
- SUSD4 (sushi domain containing 4)
- LGALS8 (galectin 8)
- BAMBI (BMP and activin membrane bound inhibitor)
- NTS (neurotensin)
- ABCC4 (ATP binding cassette subfamily C member 4 (PEL blood group))
- LAMA3 (laminin subunit alpha 3)
- GRB10 (growth factor receptor bound protein 10)
- CD9 (CD9 molecule)
- PLEKHB1 (pleckstrin homology domain containing B1)
- PRKD1 (protein kinase D1)
- CTSG (cathepsin G)
- BEX1 (brain expressed X-linked 1)
- CTSH (cathepsin H)
- FGA (fibrinogen alpha chain)
- BASP1 (brain abundant membrane attached signal protein 1)
- IGFBP3 (insulin like growth factor binding protein 3)
- MT1X (metallothionein 1X)
- ZMIZ1 (zinc finger MIZ-type containing 1)
- MERTK (MER proto-oncogene, tyrosine kinase)
- SIRT3 (sirtuin 3)
- TUSC3 (tumor suppressor candidate 3)
- KDM5D (lysine demethylase 5D)
- LXN (latexin)
- COLEC12 (collectin subfamily member 12)
- MT1H (metallothionein 1H)
- TXNIP (thioredoxin interacting protein)
- SPINK1 (serine peptidase inhibitor Kazal type 1)
- HLA-C (major histocompatibility complex, class I, C)
- SFTPA2 (surfactant protein A2)
- MVP (major vault protein)
- SELENBP1 (selenium binding protein 1)
- ORAI3 (ORAI calcium release-activated calcium modulator 3)
- EIF1AY (eukaryotic translation initiation factor 1A Y-linked)
- BPTF (bromodomain PHD finger transcription factor)
- MYO6 (myosin VI)
- GOLGA8B (golgin A8 family member B)
- ADA2 (adenosine deaminase 2)
- SERPINI1 (serpin family I member 1)
- COL4A5 (collagen type IV alpha 5 chain)
- GABBR1 (gamma-aminobutyric acid type B receptor subunit 1)
- WT1 (WT1 transcription factor)
- CST3 (cystatin C)
- COL2A1 (collagen type II alpha 1 chain)

Down-regulated or lower (142):
AGR2 ANXA3 ASF1B ASPM ASRGL1 ATAD2 ATF3 AURKB AZGP1 BHLHE40 BIRC5 BRCA1 CA2 CAV1 CCNA2 CCNB1IP1 CDC25A CDC45 CDC6 CDCA4 CDK1 CDK2 CDT1 CEBPG CENPU
CHAC1 CHEK2 CLIC4 CXCL1 CXCL3 CXCL9 DACH1 DDIT4 DSCC1 DTL EBP EDNRB EIF4EBP1 EREG ESPL1 EXO1 EZH2 F2R F3 FANCI FBLN5 FEN1 FHL1 FOXM1 GALNT6
GATA3 GBP1 GINS1 GINS2 GMNN GPM6B GUCY1B1 H2AX HILPDA HMGCS1 HMGCS2 IGL IL13RA2 INPP4B KIF20A LIG1 LMNB1 LSM4 LTF LUM MAD2L1 MCM10 MCM2 MCM3 MCM4
MCM5 MCM6 MCM7 MELK MFAP4 MKI67 MSMB MTHFD2 MYBL2 NCAPG NCAPG2 NDC80 NIBAN1 NUSAP1 PARP2 PBK PCK2 PCLAF PCNA PDZK1 PIP PLAT PLK1 PMAIP1 PRC1
PRIM1 PSAT1 PTGER4 RAD51 RAD51AP1 RET RFC2 RFC3 RFC5 RNASEH2A RND3 RRM2 S100P SCGB1D2 SCGB2A1 SCGB2A2 SLC1A4 SLC7A11 SMC1A SOX9 SPARC SPC25 STC2 TACC3 TAGLN
TAGLN2 TBC1D31 TFAP2A TFAP2B TFF1 TFF3 TK1 TPX2 TRIP13 TSPAN13 TSPAN8 TYMS UBE2C UGT2B28 WARS1 YKT6 ZWINT
